LJP006 MCF7 24H-linifanib-10
Homo sapiens, Enrichr library LINCS L1000 Chem Pert

Set type: genes differentially expressed after treatment with a drug or compound
Resource: https://clue.io/

Up-regulated or higher (169):
RALGDS, FOXJ3, SELENOP, PLEKHF2, EPAS1, S100A10, ADM, PDIA3, MPPED2, GCLC, KLF4, ABCA8, KIFBP, KRT6B, HLA-E, CCK, FN1, LAPTM5, AHNAK, IFNGR1, A2M, APOD, PI3, NTRK2, MAP2K1,
DDHD2, CST3, PPP1R15A, TSC22D3, MGST3, GSN, BCL2A1, IER5, GM2A, PPM1B, RNASE1, HLA-B, HEXIM1, SLC2A3, CD59, ATP6V0C, CSGALNACT1, LUZP1, TSPAN7, USP12, MAFB, ALDH1A3, P4HA1, ETNPPL, FBXO11,
HLA-G, SPON1, MT1E, GADD45A, ATP2B1, NPC2, ARAP2, CDC42, RGCC, EZR, MACIR, HMOX1, GABARAPL1, RALB, HEY1, PSAP, HLA-F, SCGB1A1, BNIP3L, MSX1, CTSB, GATA2, PPIG, PLA2G2A, TUBB2A,
C6orf62, H2AC8, CSRP2, HLA-DQA1, ARPP19, PDE8B, ATP6V0B, TXNIP, CCL20, SERTAD2, PTCH1, GLRX, ENPP2, SKP1, FASTKD5, GPX3, KRT6A, GADD45B, TMT1A, LRRFIP1, RTN1, CD99, ETS2, ID2, DEGS1,
MKNK2, PRNP, STEAP1, ZDHHC7, SAT1, TMPRSS2, SGCB, CD52, CSTA, S100A7, CYTH1, GPM6B, LGALS3BP, SPTLC2, ID4, IFI27, YPEL5, PTN, PARP8, WIF1, SFN, CXCL14, KLF10, LHX2, RNF11,
ENC1, CLIC5, LYVE1, PLP1, JUN, NEFH, TFPI, S100A8, VGLL4, DDIT4, PDE2A, GAS7, XIST, INSM1, NFIL3, MAP1LC3B, AQP1, PTHLH, SLC25A36, MAP2K3, TMEM45A, SESN1, WASF3, DUSP4, BAALC,
GNPTAB, SPTBN1, MT1X, RLF, SOX4, SDC4, KLHL24, HLX, MPZL1, LAMP1, USP7, SNN, CPS1, FEM1B, SLC15A2, GPRC5B, NDRG1, TP53BP2, CGA

Down-regulated or lower (112):
TRIP13 JADE2 MUC5B PYCR1 MELK MYB CDKN3 CCNA2 NPY1R PRORP IMPA2 CASK IGFBP4 S100P SVIL PCMT1 DLGAP5 KDELR3 NME1 XBP1 TOP2A SLC2A10 ORMDL2 PREB SKIC2
TRIP6 TIMM9 BEX3 AHNAK2 CNOT7 SRP54 CENPM EFS PSMB5 RRM2 AGR2 GYG1 CPNE3 CCNB1 CHMP4A PPP2R3C KIF20A ERBB3 ADGRG6 CEACAM6 MEA1 TRPS1 APPBP2 MRPL3 PFKP
TNFSF10 APBB2 ELN IPO4 POP4 MCM7 ARMCX2 GAS1 CEP55 PEG3 RAB31 BAZ1A DDB2 BRCA1 MRPL12 PRMT5 EMG1 VCAN FAM216A SLC24A3 ADSL BLVRA NDC80 CCND1 PBX1
RPA3 FNDC3B MSRB1 HEATR1 CDK4 TBL1X MTRR ACTA1 TIMM17B GATM HNMT PCM1 NFIB POLD2 RBM3 COA3 TTN NIPSNAP1 PDZRN3 MGP PRIM1 NAT1 PROM1 BIRC5 PXDN
GMPR2 DESI1 RXYLT1 LAPTM4B TIMM10 ABCA1 NEB MANSC1 DLK1 TYMS PRKDC DEFB1
